CPC020 HT29 6H-BRD-K85660637-10.0
Homo sapiens, Enrichr library LINCS L1000 Chem Pert

Set type: genes differentially expressed after treatment with a drug or compound
Resource: https://clue.io/

Up-regulated or higher (28):
- ADH5 (alcohol dehydrogenase 5 (class III), chi polypeptide)
- AP1M2 (adaptor related protein complex 1 subunit mu 2)
- APOE (apolipoprotein E)
- ARPC2 (actin related protein 2/3 complex subunit 2)
- ASRGL1 (asparaginase and isoaspartyl peptidase 1)
- ATG9A (autophagy related 9A)
- BTF3P11 (basic transcription factor 3 pseudogene 11)
- CAPZA2 (capping actin protein of muscle Z-line subunit alpha 2)
- CASP1 (caspase 1)
- CCDC91 (coiled-coil domain containing 91)
- CCR9 (C-C motif chemokine receptor 9)
- CD44 (CD44 molecule (IN blood group))
- CDC40 (cell division cycle 40)
- CDC42EP1 (CDC42 effector protein 1)
- CDHR1 (cadherin related family member 1)
- DKK3 (dickkopf Wnt signaling pathway inhibitor 3)
- DNAI2 (dynein axonemal intermediate chain 2)
- EDEM3 (ER degradation enhancing alpha-mannosidase like protein 3)
- ERLIN1 (ER lipid raft associated 1)
- HACL2 (2-hydroxyacyl-CoA lyase 2)
- HEBP1 (heme binding protein 1)
- IL27RA (interleukin 27 receptor subunit alpha)
- KCNF1 (potassium voltage-gated channel modifier subfamily F member 1)
- PSMA7 (proteasome 20S subunit alpha 7)
- PTK2B (protein tyrosine kinase 2 beta)
- SH3BP5 (SH3 domain binding protein 5)
- TARBP1 (tRNA guanosine 2 -O-methyltransferase TARBP1)
- TCERG1 (transcription elongation regulator 1)

Down-regulated or lower (9):
- ABHD4 (abhydrolase domain containing 4, N-acyl phospholipase B)
- AK2 (adenylate kinase 2)
- AURKA (aurora kinase A)
- C2CD2 (C2 calcium dependent domain containing 2)
- CLN5 (CLN5 lysosomal BMP synthase)
- DICER1 (dicer 1, ribonuclease III)
- IPO13 (importin 13)
- MAPKAPK2 (MAPK activated protein kinase 2)
- PLCB3 (phospholipase C beta 3)
